Gene set: CPC008 PC3 24H-BRD-K48654774-10.0
Species: Homo sapiens
Database: Enrichr library LINCS L1000 Chem Pert
Set type: genes differentially expressed after treatment with a drug or compound
Resource: https://clue.io/

Up-regulated or higher (62):
- ACTB (actin beta)
- ADH5 (alcohol dehydrogenase 5 (class III), chi polypeptide)
- AK2 (adenylate kinase 2)
- ALG12 (ALG12 alpha-1,6-mannosyltransferase)
- AP1M2 (adaptor related protein complex 1 subunit mu 2)
- APC2 (APC regulator of Wnt signaling pathway 2)
- APEH (acylaminoacyl-peptide hydrolase)
- APMAP (adipocyte plasma membrane associated protein)
- ARAP2 (ArfGAP with RhoGAP domain, ankyrin repeat and PH domain 2)
- ARHGEF3 (Rho guanine nucleotide exchange factor 3)
- ARPC2 (actin related protein 2/3 complex subunit 2)
- ASB4 (ankyrin repeat and SOCS box containing 4)
- ASMTL (acetylserotonin O-methyltransferase like)
- ASXL2 (ASXL transcriptional regulator 2)
- ATG9A (autophagy related 9A)
- ATP5F1D (ATP synthase F1 subunit delta)
- BIRC2 (baculoviral IAP repeat containing 2)
- CAPZA2 (capping actin protein of muscle Z-line subunit alpha 2)
- CCDC106 (coiled-coil domain containing 106)
- CCHCR1 (coiled-coil alpha-helical rod protein 1)
- CDC14B (cell division cycle 14B)
- CEP76 (centrosomal protein 76)
- CFH (complement factor H)
- CHD3 (chromodomain helicase DNA binding protein 3)
- CLN5 (CLN5 lysosomal BMP synthase)
- COLGALT2 (collagen beta(1-O)galactosyltransferase 2)
- CREB3L1 (cAMP responsive element binding protein 3 like 1)
- DCAF8 (DDB1 and CUL4 associated factor 8)
- DHRS2 (dehydrogenase/reductase 2)
- DIPK2B (divergent protein kinase domain 2B)
- DNAI2 (dynein axonemal intermediate chain 2)
- DNASE1L1 (deoxyribonuclease 1 like 1)
- DPM2 (dolichyl-phosphate mannosyltransferase subunit 2, regulatory)
- DSP (desmoplakin)
- EIF3M (eukaryotic translation initiation factor 3 subunit M)
- ELK4 (ETS transcription factor ELK4)
- ENPP1 (ectonucleotide pyrophosphatase/phosphodiesterase 1)
- GATA1 (GATA binding protein 1)
- GRN (granulin precursor)
- HLA-DRA (major histocompatibility complex, class II, DR alpha)
- HLF (HLF transcription factor, PAR bZIP family member)
- HLTF (helicase like transcription factor)
- HNRNPH2 (heterogeneous nuclear ribonucleoprotein H2)
- IFT122 (intraflagellar transport 122)
- IGHM (immunoglobulin heavy constant mu)
- IL16 (interleukin 16)
- IL21R (interleukin 21 receptor)
- INTS3 (integrator complex subunit 3)
- KCNJ5 (potassium inwardly rectifying channel subfamily J member 5)
- LINC00574 (long independently transcribed non-coding RNA 574)
- MFNG (MFNG O-fucosylpeptide 3-beta-N-acetylglucosaminyltransferase)
- NKAPD1 (NKAP domain containing 1)
- NUP93 (nucleoporin 93)
- PDGFRA (platelet derived growth factor receptor alpha)
- PECR (peroxisomal trans-2-enoyl-CoA reductase)
- PRPF18 (pre-mRNA processing factor 18)
- PTN (pleiotrophin)
- RAP1GAP (RAP1 GTPase activating protein)
- RBMX (RNA binding motif protein X-linked)
- RFX5 (regulatory factor X5)
- TMEM230 (transmembrane protein 230)
- VAV3 (vav guanine nucleotide exchange factor 3)

Down-regulated or lower (3):
- CYSLTR2 (cysteinyl leukotriene receptor 2)
- DR1 (down-regulator of transcription 1)
- LMX1B (LIM homeobox transcription factor 1 beta)
